Organism: Homo sapiens
Source: CM4AI KOLF21J CRISPRi Gene Perturbation Atlas, Harmonizome

Up-regulated genes (274):
ZNF174, GIPC3, WHRN, TMX3, APOC2, ZIC4, ADH1A, DYTN, RUVBL1, TTC24, CIMIP6, FADS6, ZSWIM2, MIP, PTGER1, LMNTD1, BTK, NAV3, TM4SF20, CDC42, KCNK18, TTC22, CPSF4L, RAB36, ALOX15B,
PEF1, RPS24, C4orf51, OR2B6, STAT6, NPTXR, APOD, TCAF2, C7orf57, POTEF, TSHZ1, AJAP1, TCAP, CPB2, SMIM35, PTP4A1, PTGDR2, RXYLT1, GABRR3, ASCL5, SLC47A2, GARIN1A, SLC37A2, CRYBA4, KCNK15,
SLC39A5, TBX22, OLFM4, ZNF512B, KLHL35, NPIPA8, CFAP276, CLDN9, OR14A2, PDYN, SLC7A9, LOC112694756, DCLK2, GDPD1, GRAP2, ANGPTL8, GORASP2, F13A1, CALM1, NHERF4, NXNL1, H4C14, BCAT1, LAPTM4A, HKDC1,
DHX33, YBX3, SACK1A, AMH, OR2A25, ERRFI1, RPL18A, OPRM1, PDZRN4, OR10A4, KCNA1, AQP10, RPL7, BOLL, NLRP3, GRAPL, CD19, LMOD2, ARHGDIG, DEPDC4, MRS2, RSPH10B2, MT1G, LTF, CUTA,
SLC2A7, SLC5A9, OLIG1, KIDINS220, TRIM28, EPCIP, TDRD9, SRD5A2, SLC22A16, KLHL6, TACSTD2, SKIC3, PRDM11, EDDM3A, CEMIP, C12orf43, GAD2, ST6GALNAC1, TNFSF4, MYT1, PVALB, MAGEB2, IFIT2, SSTR5, SLC2A5,
KRT13, DNAAF8, ATP6V0A2, RAMAC, SP6, TMEM181, FIMP1, GJC2, NOG, C9, TAF10, ARHGDIB, TRIM42, FOXP2, CIC, LRRC46, LGALS3, LOX, SPDYE10, MUC13, CCDC187, SHANK2, ALAS2, MICALL1, ROPN1L,
CRACDL, EPRS1, EPHA5, APOL6, RPF1, REXO2, CDH5, PITPNC1, LYPLA1, OR1C1, TRPV3, VSIG10L2, DUSP29, CTCFL, CACNA1S, PLK3, LKAAEAR1, SLC25A21, IQCB1, SOFU1, MYO1G, DUXB, RNF222, SP9, DLL4,
SPMIP4, SMURF1, CAV2, SNCB, NKAPL, GLI4, NEU4, UBA5, SLC38A8, ASMT, RASGRP3, GOLGA6B, MRPS35, EXOC7, OIT3, CD79A, ASCL3, FUT6, ARFGEF2, PRM1, IYD, RHCE, UPK1B, SUSD6, HAPLN1,
LGR5, MYEOV, LDB1, H3-7, MEP1A, TBPL2, CDRT15L2, ADH1C, CCT2, HSPA8, PNMA5, LYPD5, ABCB11, MT1X, JAML, LGI1, NUPR1, ISL2, TUBB2A, ERICH6, HES3, KCNS1, SF3B1, CNTF, ZMYND10,
ELF4, CTSF, IL40, RBM34, FOXA2, OR52N1, RPS3A, BRICD5, ASIC3, PCDHGB4, IL33, ADAP1, ZNF597, CA9, SERTM1, CTAGE1, TMEM183A, NEMF, CLIC5, IL19, GDAP1L1, GJB1, SLC38A11, CLEC7A, CHMP2B,
NRP2, TMEM139, ANGPTL1, CAPN14, ZBTB12, GALNT15, ACTA1, IP6K3, CYP4A22, NDUFAF4, CAMK1D, AQP7, OR2J3, MBD3L3, ABHD1, ANXA1, ACADL, EDN2, ALDH3A1, MAB21L2, ATP6V1G1, CEP89, BTNL2, SCRT1

Silenced gene: NUAK1
